Gene list: CPC006 NCIH596 6H-wortmannin-10.0
Species: Homo sapiens
Database: Enrichr library LINCS L1000 Chem Pert
Set type: genes differentially expressed after treatment with a drug or compound
Resource: https://clue.io/

Up-regulated or higher (93):
ABAT ADA ADAMTS7 ADCY2 AGL ARHGAP19 ARHGAP22 ATG3 BHLHE40 BTBD3 CACNA1I CAPN10 CCDC81 CCKAR CCNC CD7 CEP68 CEP76 CHD3 CLASP2 CLEC4A CLU CNKSR1 COPS7B CPD
CRB1 CRBN CREB1 CROCCP3 CST6 DNMT1 DSP DSTNP2 DTNA ELK4 ELP4 ENSA ENTREP3 EPHA3 ESYT1 ETAA1 FERMT2 FRS2 FZD2 GFAP GINS3 GLRX GNA11 GRIK1 HEG1
INF2 IQCH KAZALD1 KLK10 KRT6A LOX MAP2K2 MAPRE3 MEIS3P1 MEST MIA2 MISP MT1G MTMR7 NBR1 NCR3 NPC1 NPHS1 NPHS2 NR3C1 NR4A2 OXA1L PAX4 PHACTR1 PLCB3
PLCE1 PLXNB2 PNLIPRP2 PPIC PPID PTK2B PTPN13 PWP1 RAB27A RENBP SFRP1 TANK TESK1 TRAPPC3 WASHC3 WFDC8 XK ZFAND5

Down-regulated or lower (51):
ADCY2, AKR1C1, APOE, ARHGEF3, ARTN, ASIC2, ATG9A, ATRX, AURKA, BTN2A1, C2, CALCRL, CCL5, CDH9, CDK6, CEP135, CLCN6, CMPK1, CORO1A, CPNE3, CREB3L1, CTRB2, DLK2, EHMT1, ERG,
GFER, HLF, HLTF, HMBS, HSPH1, INPP1, LAMA3, MELK, P4HTM, RRN3, SMIM7, TMED10, TXNL4B, ZNF586, ZNF783, ZNF787, ZNF79, ZNHIT2, ZNHIT3, ZNHIT6, ZPBP, ZRSR2, ZSCAN12, ZSCAN16, ZYX,
ZZEF1
